# Minodronic acid_LOX-IMVI

Organism: Homo sapiens
Source: Harmonizome dataset Tahoe Therapeutics Tahoe 100M Perturbation Atlas
Set type: drug perturbation
Association: gene-drug perturbation associations by differential expression of gene following drug perturbation
Measurement: gene expression by RNA-seq

Minodronic acid perturbation in LOX-IMVI cell line (Tahoe Therapeutics)

Increased expression (100):
GAPDH, FTL, TPT1, AHNAK, MYH9, NAP1L1, MAP4K4, EXT1, PTMA, ASPH, EIF1, APP, PABPC1, RPL23, SMURF2, KDM3A, HSP90AB1, HSPA5, RAD21, NEDD4L, HNRNPA2B1, ACTG1, PLEC, NPM1, RPS3,
NAMPT, SDCCAG8, RPS24, TMSB10, YBX3, RPL12, YWHAE, MCTP1, CORO1C, RTN4, YWHAZ, ZEB1, RPL11, HNRNPH1, CDK17, DDX5, MARCHF4, MT2A, EIF4A1, TAF1D, PPP1R15A, TM4SF1, ERO1A, RPL19, EIF3E,
RPL26, ITGB1, DOCK4, OGA, HSPA8, RPLP0, CELF1, CAVIN1, RPS27A, RPL4, TXNRD1, HNRNPU, CAP1, OSBPL8, RPS8, YES1, RPL6, CTTN, MATR3, RPL35, RPS6, NUCKS1, RPL32, TPI1, STC1,
PUM1, SP100, AEBP2, SYNCRIP, RPL34, APLP2, ARL6IP1, TEX10, HSP90B1, RLF, MSN, NACA, H1-0, RPS13, MAP3K2, BZW1, RPLP2, ACTR3, PGK1, DDAH1, DYNC1H1, KISS1, PPP6R3, RPLP1, SSR3

Decreased expression (100):
EFNA5, SLC8A1, MMP12, GPC6, PBX3, NDRG1, DTNA, NALF1, EGR1, LSAMP, RUNX1, RBMS3, CD109, VIM, PHACTR1, PRKG1, NAV1, P4HA1, ADAMTS6, TANC2, CDH13, SERPINE1, PTPRD, POTEF, PTPRG,
AGAP1, KCNMA1, GBE1, NLGN1, ENO2, MCL1, KDM2A, SIPA1L3, PLEKHA5, FN1, PRKCE, SMAD3, C2CD2, PTK2, TENM2, KIAA1549L, JUN, FOXP1, MAGI2, JARID2, RIC1, LIMCH1, TRIO, FNDC3B, RAD51B,
KDM4C, SBF2, PACS1, ALCAM, UBA6, HMGA1, MLLT3, HSPG2, COL6A1, MAPKAP1, KDM2B, P4HB, CD44, SASH1, ETS1, EGFR, DOCK5, ATXN1, MSR1, REV3L, NFATC2, CHST11, NEDD4, MYADM, ABCA1,
CUX1, ZBTB20, BNC2, ZEB2, TAS2R14, DIAPH2, AKT3, RAI14, MAP3K20, BIRC6, DNER, TRPS1, FOS, ARID2, PCBP2, SMYD3, DIAPH3, SUPT3H, CNOT2, ANO6, IGFBP3, FOSL1, PTEN, PRELID2, PLCB1
